Organism: Homo sapiens
Source: CM4AI KOLF21J CRISPRi Gene Perturbation Atlas, Harmonizome

Up-regulated genes (200):
ABO, OSR2, TRPV3, ZNF579, CTSS, GRAPL, C20orf144, TUBB8B, SAG, EDDM3A, SPNS3, SOST, EPPIN, CBFA2T3, HTR6, KCNS2, H2AZ1, VCX3A, PROC, OSGIN1, OR2A1, ADGRD1, GADL1, LITAFD, POSTN,
MUC5B, H4C1, SDS, DGCR6, CDH1, BCL9, POU4F1, MAPK1, CCL25, CDHR5, KRT17, FER, WNT7B, OR1B1, FAM89A, PAGE4, C9orf57, CEP85, ERICH4, GCNT3, NRAP, RAMP1, MC5R, PP2D1, FLNA,
GIPC3, LPA, NOX1, ATP6V0A2, MLC1, KLK5, LRRC66, SPHK1, DNAAF6, SLA2, PIAS4, PCDHAC2, RASL10A, H3C13, SPINT3, RHEX, IGF2R, DCTN2, SRPK3, TUBA4B, DSG1, VCX3B, TSLIG2, TRIM50, MYOM2,
ALAS2, TAL2, CD7, TMEM176B, A3GALT2, CYP26B1, MPST, LGMN, CCDC9B, POTEF, SNAI2, FKBP11, ASAH1, TLR6, TCAP, CRYGN, SEMA3G, LCT, KCNRG, B3GNT8, SCGB1A1, OR51M1, ST6GALNAC1, CYP2E1, XRN1,
RPP30, KRTAP13-4, ANKRD63, PRB3, CFAP52, MYOC, HLF, CSNK2A2IP, OLIG2, CIDEA, HTR2C, PTGFR, CLDN16, SFTPA2, PRSS12, TMEM225, CECR2, ZNF441, MGP, HCLS1, C7, OR56A3, NR2F2, STAP1, CPO,
DOP1B, FABP12, ADGRL4, CPXM2, LPO, MSMP, KCNK9, FAM120B, MPIG6B, CDK5R2, PABIR1, DYNC1I1, CMTM5, ELOVL1, GPR26, AUTS2, BNIP5, DYNAP, FAM81B, MPP4, ATP9B, C9orf43, DNAJC22, DGCR6L, ANGPTL7,
ODAPH, B3GALNT2, STMN1, TSEN54, NPAS4, SLC16A9, SCNN1G, FAM221B, HAL, CLDN2, CXCL11, ART1, RBM17, FAM180B, LRG1, COX10, CNOT6, MAP3K7CL, RABL2B, VWA3A, LRRN4CL, MCHR1, BTC, CCNA1, PPEF2,
BFSP2, APOA2, TSSK1B, PIH1D2, PSMC6, HGD, PNLIPRP1, PDILT, HMGN1, PTCD2, DDN, ANKRD13B, CMTM6, BATF2, LRCOL1, IL23R, NPY2R, C6orf141, AMDHD1, KLHL41, LRRC61, KLK4, FBLN7, ENPP2, CYP4B1

Silenced gene: PKMYT1
